SOX2 KD MOUSE GSE64965 CREEDSID GENE 2616
Mus musculus, Enrichr library TF Perturbations Followed by Expression

Study: GSE64965
Set type: genes differentially expressed after knockdown, knockout, mutation or overexpression of the named gene
Resource: http://www.ncbi.nlm.nih.gov/geo/

Up-regulated or higher (251):
A4galt Acod1 Acta2 Adamts7 Adar Adgrl1 Aif1l Aldh1a1 Aldh3a1 Apobr Arsi Atosb Blnk Bmp2 Bst2 C3 Cacnb3 Camp Card10 Casp1 Casp4 Cavin2 Ccl17 Ccl2 Ccl5
Ccl7 Cd302 Cd82 Cdh11 Cdsn Ch25h Chac1 Cldn3 Clec2d Clec4d Clmp Cndp2 Col16a1 Col18a1 Col1a1 Col6a2 Coro2a Cotl1 Cplx2 Cpxm1 Crip1 Cryab Csf3 Cth Ctnnd2
Ctsc Cx3cl1 Cxcl10 Cxcl12 Cyb5a Dact1 Dbn1 Dbndd2 Dcn Ddr2 Dnmt3l Eef1a2 Efemp1 Eif2ak2 Eif4g2 Eif4g3 Eno2 Enpp2 Hlf Ephx1 Ereg Etv4 Fas Fblim1 Fbln1
Fbln2 Fbxo2 Fkbp7 Fmn1 Fosl2 Fstl3 Fxyd5 Gas6 Gask1b Gata2 Gbp2 Gbp3 Gbp7 Gdpd5 Glipr2 Gpc4 Gpr153 Gpr162 Gpsm3 Grem1 Gsta4 Gstm2 H2bc18 Helz2 Hes7
Hoxa1 Hs3st1 Ifi211 Ifi44 Ifih1 Ifit1 Ifit3 Ifitm3 Ift70b Igfbp3 Igfbp5 Igfbp6 Igfbp7 Il13ra2 Il1a Il1rl1 Il33 Il6 Inpp5j Irf7 Irgm1 Irs2 Irx1 Irx2 Isg15
Isl1 Jak3 Kank2 Krt19 Lama4 Lama5 Lamb1 Lcn2 Lgals3bp Lgals9 Lilrb4a Lims2 Lmo7 Lpl Ltbp2 Macrod1 Marcksl1 Mcam Mgst2 Mink1 Mitf Mmp10 Mmp13 Mmp3 Mogat2
Mrc2 MT2A Nmi Nipsnap1 Nkain1 Nkd2 Nrcam Nrep Nsg1 Oas2 Oas3 Oasl2 Olfml2b Parm1 Parp12 Parp14 Parp9 Pawr Pde4b Pdpn Pet100 Ggt1 Phldb2 Pigt Pla1a
Plac8 Plec Plekha3 Prkra Procr Prodh Psmb8 Ptges Ptgr1 Ptprf Ptprn Ramp3 Rbp1 Rbpms Renbp Rgs10 Rhoj Cck Ripk3 Rorb Rsad2 Rtp4 S100a8 SAA3P Sash1
Sema3c Sema4g Serpinb2 Serpine2 Serpinh1 Serpini1 Sfmbt2 Slc11a1 Slc16a2 Slc22a23 Slc30a3 Slc39a4 Slco2a1 Slit2 Slit3 Smg6 Snrpn Xdh Sord Speg Ssbp4 St3gal1 Stab1 Stat1 Steap4 Stmn4
Sv2a Svep1 Syce2 Synpo Tbx3 Tcn2 Tgfb1i1 Tgm2 Thbd Tmem176a Tmem176b Tmem45a Tmt1b Tnfaip2 Tnnt2 Tor3a Trim25 Ttc39c Tubb2b Ugt1a10 Unc5c Upp1 Usp18 Vcam1 Wfs1

Down-regulated or lower (273):
Sowahc, Hnrnph2, Pbrm1, Rarb, Rnf103, Arl6ip1, Bmi1, Mal, Irs1, Rsbn1, Smap2, Lrrc58, Ube2a, Grb10, Dennd4c, Ccnd3, Stk39, Etfdh, Topbp1, Cry1, Vamp7, Tsr2, Noa1, Ngly1, Klhl42,
Zhx1, Siral2, Rpl39l, Pde6d, Sgk1, Nup153, Magee1, Impact, S100a3, Magohb, Dld, Wnt4, Mis12, S100a4, Phf8, Lactb, Rrs1, Anln, Usp25, Ackr3, Ptpmt1, Tceal8, Hpgd, Tab3, Edn1,
Rpl15, Fbxo11, Itm2a, Ldb1, Bgn, Xist, Ccnb2, Foxc1, Ptpn9, Lgalsl, Zmym1, Rbbp9, Ggact, Hoxb13, Dhx16, Khdrbs3, Cenpq, Peg3, Rb1, Reps1, Niban1, Acadm, Polr1h, Tesk2, Hmgn5,
Tgfbi, Fyn, Smad6, Pkd2, Iars1, Irx5, Rnpc3, H2bc4, Mcrip2, Ina, Sap30, Spryd7, Esyt1, Msl2, Mbd3, Ank1, Kctd9, Lrpprc, Mat2b, Aurkb, Iars2, Ugdh, Krt10, Cenpe, Hmgb3,
Slc29a1, Emilin1, Cgref1, Slc41a1, Nme7, Trappc10, Vbp1, Aifm1, Btg1, Nup37, Lbr, Ankrd13a, Rabac1, Tmem39a, Slc6a15, Tiam2, Prdm4, Plgrkt, Sirt1, Cdk8, Paip1, Spin4, Tgds, Idi1, Eif1b,
Ppil4, Rab9, Lsm2, Slc71a2, Mrpl54, Foxf2, Usp20, Mindy1, Dlx5, Rmnd5a, Pink1, Rasa4, Scara3, Wasf1, B3galnt2, Polr3a, Gprasp1, Map7d1, Isyna1, Ttc4, Osr1, Srsf10, Bcap29, Acot9, Abhd17a,
Chm, Asb4, Cisd1, Ptn, Ro60, Haus6, Ube2e2, Sdhd, Ube2c, Kat6b, Myo1d, Msl3, Zfyve16, Slain2, Nrbf2, Tfam, Crip2, Trappc2, Apln, Penk, Smc1a, Rraga, Arl6, Prkcd, Cd34,
Ubn1, Twf2, Tdp1, Pdk4, Cdk2, Psip1, Kif20a, Mboat7, Atp5f1b, Pde12, Hdac2, Tm9sf2, Sytl2, Ints14, Ghitm, Mettl3, Eif4a2, Phex, Cdk1, Jun, Tpgs2, Cited2, Nudt3, Rbmx2, Rabggtb,
Hspa1b, Gpn2, Saxo6, Pdcd7, Cetn2, Dpysl3, Slc35f5, Cnot6l, Tpgs1, Mtrr, Atp6v1h, Dlx6, Mtap, L3hypdh, Zzz3, Faim, Antxr2, Cdk4, Sh3bp4, Mrps16, Ltbp1, Tbk1, Eif1ax, Abhd6, Ccne2,
Sat1, Tasor2, Bex3, Pros1, Tceal9, Tmem223, Mid1ip1, Psph, Mef2c, Azin1, Rnf8, Rxylt1, Cd99, Zic1, Vdac2, Polr3g, Kdm6a, Med23, St3gal6, Naa10, Clpx, Csrp2, Snhg8, Rnf128, Inafm2,
Hccs, Scoc, Arl1, Psmb2, Snhg6, Ostf1, Oxnad1, Xpot, Msh6, Mrpl18, Mpc1, Siah2, Slc33a1, Samd8, Flnb, Bex1, Cdkl2, Ar, Ints6l, Nln, Crlf3, Apool, Tbpl1
